Gene set: TP53I13
Species: Homo sapiens
Database: Harmonizome dataset CM4AI KOLF21J CRISPRi Gene Perturbation Atlas
Description: tumor protein p53 inducible protein 13 (NCBI Entrez Gene Database, 90313)
Set type: gene perturbation
Association: gene-gene perturbation associations by differential expression of gene A following perturbation of gene B
Measurement: gene expression by RNA-seq

Increased expression (262):
ING1, MYL5, MAS1, TPTE, PRR22, GPAT2, EPHB3, PIWIL1, FGF7, ETV2, SIM2, STOML1, OXT, IL2RB, IL2RA, CORO6, MPO, SLC39A12, HLA-DPA1, SPDYC, GJD2, PODN, MMP12, BEST3, TAS2R42,
PRG4, ADAM29, GREM1, KL, CLEC6A, C17orf78, LRRC71, HRG, CCR8, FXYD3, NXPH3, SAMD15, ANKRD30B, LKAAEAR1, MS4A12, IFNE, C10orf67, SLC26A1, TMEM151A, SOX14, GLYAT, AZGP1, COL20A1, OR10A2, OSR2,
CXorf65, ATXN7L2, SLC6A2, RXFP2, MS4A4E, NPPC, OR8A1, SCGB3A1, SCGN, AKR1C2, PRODH2, KLHL35, PAX5, ZNF99, BAAT, LRRC10B, LCN10, TNFRSF19, MAGED4, ZSWIM2, NPIPA7, LRRC61, CYP4F12, CFAP99, ASB10,
CPED1, GYPB, CAPN11, ALPK2, TNIP3, OAS3, SUSD2, ACTA1, TMPRSS12, PEBP4, PPP1R14C, NSG2, ZCCHC12, PRDM9, PRPH, IL9R, SLC17A8, SCNN1B, KCNN4, PLAAT4, MAB21L3, TRIM55, NDNF, POU2AF1, EMP1,
FAM209B, C2CD4B, SMPX, MORN5, CCN5, GPRASP3, KCNA2, PALMD, CASQ1, LMX1A, LRRN4, EOMES, LOC124903317, MB, FAM240C, PRRT1B, MPIG6B, CATSPERZ, DAW1, SOSTDC1, PGR, ITPRID1, RHEX, LGALS14, SRD5A2,
SMIM40, TTR, TMIGD2, SLC25A2, P2RX7, C17orf107, SLC25A52, GAL3ST2, FRG2C, OR2T8, TBC1D21, C9orf57, CLCNKB, PRIMA1, CIB3, MIOX, PAPOLB, HHIPL2, ADIRF, ACKR2, CD300LF, TSNAXIP1, AKR1B10, CDHR5, CDHR4,
RARA, ANKRD61, TMEM61, DDC, C11orf16, ARX, ZNF728, ZNF726, BTNL9, BTNL2, ABCG8, DQX1, ST6GALNAC1, CH25H, HAMP, MAGEA4, IGSF23, CHODL, SCRN1, KIAA1586, THAP2, DAB2, PLEKHM1, ZFR, ASB7,
TIMM8B, CPTP, TIAL1, NUDT11, DRC9, CCDC88A, DLX4, TNFSF9, LRFN2, RND1, ENPP3, YPEL4, RAG1, FAM186B, EPN3, CCNP, ZNF365, IGSF10, TENT5D, CCDC68, AQP4, C17orf100, TEX46, B2M, TTC33,
ASPH, RAP1GDS1, GDPD3, LTBP2, TRIM47, NDUFA10, SSX2IP, RBCK1, DEDD2, TBC1D19, PLA2G15, DCBLD1, COLEC12, NUP58, ID3, SRPRB, NTNG2, UBN1, ACP6, NCKAP1, RFC4, HMGXB4, HCFC1R1, PRAG1, SPHK2,
TSPAN3, NRG1, ALS2CL, AGAP6, LYN, SLC6A6, CWF19L2, TRAF5, ZFYVE9, CLDN7, GLMN, PLAC1, ZNF285, NYAP1, CDC37L1, SLAIN1, MTREX, CBLB, TRPV1, NMNAT3, KCNK1, FZD5, NAPEPLD, PTPRT, RAB15,
PRRC2C, HACD1, IQCK, SH3BP2, MAP3K1, RALGAPA2, HEXB, STXBP5, GALC, PET100, RPL36AL, AGMO

Decreased expression (124):
AJM1 TTLL2 CCDC163 DPPA3 LOC122539214 CFAP65 TNFSF4 CLIC5 RPA4 DLK1 SEMA4F SELENBP1 ACKR3 CARD6 NUTM2G PGLYRP1 PEF1 PARP15 CCNI2 MDFIC2 KLHDC1 CCDC63 SSTR1 GJA4 INSYN1
TAFA3 INCA1 BTC CPLANE2 PRR20G XIRP2 ABLIM3 TOR4A BTN3A1 GEM MTMR2 TMEM97 TOB2 CDS1 ENTPD4 MEI4 PRSS35 PARP4 EXOC6 FABP7 TEAD2 TNPO2 CHEK1 DNPH1 REV3L
MYOCD SLC22A15 HTR1D HTT PIGT SKIC8 SAP25 CEP128 NCAPG SPAG4 SLC5A5 GSG1 MRPS2 CD86 ADAM11 GNG3 SMCR8 NCAN BTBD17 SLC46A1 ARNT ANAPC15 SSBP3 LAS1L TMEM81
MYO1H GALNT8 FAM3B ADCY7 SAXO2 ERRFI1 CILP2 ARL6IP4 JARID2 CAPN15 CLDN15 UPP1 ELOF1 FOXO3B ZNF670 HHLA1 NFATC4 KATNIP TWNK SLC26A6 DCAF11 LSS YES1 ZNF260 APEX1
PMM1 ARCN1 ERI3 VPS13A NKAP DENND5B ASH2L MTMR4 CTSC NOA1 SRSF7 MTUS1 VCF2 RAB1A PLCD3 SLC12A7 TPST2 SEMA4G RNF43 A1BG EYS LRIF1 GOLM1 SGK1
